Organism: Homo sapiens
Source: Enrichr library LINCS L1000 Chem Pert
Set type: genes differentially expressed after treatment with a drug or compound
Resource: https://clue.io/

Up-regulated or higher (116):
KDELR2, RAE1, DENR, TCEA2, KIF2C, ADGRB1, ADH5, MNAT1, C5, CCNB1, FAIM, CSTF2T, BZW1, CENPM, APOC1, APOO, CDKN1B, PHKB, LOXL1, KAT6A, FUS, HOXA2, CALM1, ALG12, FUBP1,
SGF29, BAHD1, GUCY1B1, DEPDC5, BCL2L10, PTPRF, HEMK1, RETREG2, AP1M2, SCRN1, CLDN7, ASAP1, UTP25, CLPTM1, HESX1, MPC2, DOK4, IPO13, NIPSNAP1, CGREF1, DNAAF2, HLF, GPATCH8, BEST2, KRT10,
NOLC1, CD24, MAN2B1, GYS1, CORO2B, AIMP2, CYP2A7, EBF2, TBC1D31, H4C4, CEP83, CHRNA9, CCDC6, HNRNPH2, LINC01565, CCDC92, CD6, NOS3, PTK2B, AP3S2, ILK, CRYGC, HLA-DOA, HSD17B11, GRM5,
HIGD1B, NQO2, ASMT, EHD1, GBE1, ASIC2, IKBKE, C11orf71, TGFB2, BLNK, CRYGB, HLA-DMA, NUDT7, CEP72, DHTKD1, CHRNG, GORASP2, COTL1, PPIL2, MIF, GZMA, HNF4A, EIF1AX, SLC5A6, ADM,
NPC1, GULP1, CDC42BPA, PGRMC1, XK, CLN3, BLOC1S1, ANGPT2, AKIRIN2-AS1, CYP3A43, NALF2, ZNF512B, FOXG1, DPM2, CTAGE11P, ATP2C1

Down-regulated or lower (90):
- CPA2 (carboxypeptidase A2)
- TAPBPL (TAP binding protein like)
- FOXM1 (forkhead box M1)
- FAM120A (family with sequence similarity 120 member A)
- HAVCR1 (hepatitis A virus cellular receptor 1)
- KLK13 (kallikrein related peptidase 13)
- WDR7 (WD repeat domain 7)
- NPM3 (nucleophosmin/nucleoplasmin 3)
- ID3 (inhibitor of DNA binding 3)
- HSPA13 (heat shock protein family A (Hsp70) member 13)
- KCNK7 (potassium two pore domain channel subfamily K member 7)
- RRAGA (Ras related GTP binding A)
- KIFC3 (kinesin family member C3)
- IMPDH1 (inosine monophosphate dehydrogenase 1)
- IGFBP2 (insulin like growth factor binding protein 2)
- DPY19L2P2 (DPY19L2 pseudogene 2)
- ITIH4 (inter-alpha-trypsin inhibitor heavy chain 4)
- FAM234B (family with sequence similarity 234 member B)
- RB1 (RB transcriptional corepressor 1)
- SHTN1 (shootin 1)
- BICD2 (BICD cargo adaptor 2)
- CRK (CRK proto-oncogene, adaptor protein)
- KDM4A (lysine demethylase 4A)
- BRD3OS (BRD3 opposite strand)
- LEPR (leptin receptor)
- IL27RA (interleukin 27 receptor subunit alpha)
- NPR2 (natriuretic peptide receptor 2)
- DTNA (dystrobrevin alpha)
- XPO6 (exportin 6)
- KIAA0319L (KIAA0319 like)
- KNG1 (kininogen 1)
- GLRX (glutaredoxin)
- BNIP3 (BCL2 interacting protein 3)
- IBTK (inhibitor of Bruton tyrosine kinase)
- ECPAS (Ecm29 proteasome adaptor and scaffold)
- KLHL22 (kelch like family member 22)
- IFNA14 (interferon alpha 14)
- RAB11FIP2 (RAB11 family interacting protein 2)
- ACOX1 (acyl-CoA oxidase 1)
- PHGDH (phosphoglycerate dehydrogenase)
- NRP1 (neuropilin 1)
- COX7A2 (cytochrome c oxidase subunit 7A2)
- NMT1 (N-myristoyltransferase 1)
- APOA1 (apolipoprotein A1)
- GRM8 (glutamate metabotropic receptor 8)
- NPM1 (nucleophosmin 1)
- GRM4 (glutamate metabotropic receptor 4)
- CXCL2 (C-X-C motif chemokine ligand 2)
- COX7B (cytochrome c oxidase subunit 7B)
- ASF1B (anti-silencing function 1B histone chaperone)
- QTGAL (queuosine-tRNA galactosyltransferase)
- TMEM161A (transmembrane protein 161A)
- ADAM18 (ADAM metallopeptidase domain 18)
- TAF1D (TATA-box binding protein associated factor, RNA polymerase I subunit D)
- ITGB6 (integrin subunit beta 6)
- PFKL (phosphofructokinase, liver type)
- AKR1C3 (aldo-keto reductase family 1 member C3)
- DTX2 (deltex E3 ubiquitin ligase 2)
- ULK2 (unc-51 like autophagy activating kinase 2)
- FZD7 (frizzled class receptor 7)
- CYP2A7P1 (cytochrome P450 family 2 subfamily A member 7 pseudogene 1)
- ITGA4 (integrin subunit alpha 4)
- KIF18B (kinesin family member 18B)
- KCNK5 (potassium two pore domain channel subfamily K member 5)
- CDC42 (cell division cycle 42)
- ITSN1 (intersectin 1)
- ID4 (inhibitor of DNA binding 4)
- PGRMC1 (progesterone receptor membrane component 1)
- NRG1 (neuregulin 1)
- PPIA (peptidylprolyl isomerase A)
- SLC7A6 (solute carrier family 7 member 6)
- PDIA6 (protein disulfide isomerase family A member 6)
- CAD (carbamoyl-phosphate synthetase 2, aspartate transcarbamylase, and dihydroorotase)
- IFNA2 (interferon alpha 2)
- ADARB1 (adenosine deaminase RNA specific B1)
- GAL (galanin and GMAP prepropeptide)
- COL4A3 (collagen type IV alpha 3 chain)
- BIRC5 (baculoviral IAP repeat containing 5)
- SNTB2 (syntrophin beta 2)
- ANK1 (ankyrin 1)
- PMS2P5 (PMS1 homolog 2, mismatch repair system component pseudogene 5)
- PRR14 (proline rich 14)
- L1CAM (L1 cell adhesion molecule)
- PHC1 (polyhomeotic homolog 1)
- ASS1 (argininosuccinate synthase 1)
- TM9SF1 (transmembrane 9 superfamily member 1)
- KLRC3 (killer cell lectin like receptor C3)
- BPHL (biphenyl hydrolase like)
- ZWILCH (zwilch kinetochore protein)
- TRAM2 (translocation associated membrane protein 2)

Set: CPC013 A549 6H-s1057-10.0
